K562 CEDIRANIB 1ΜM 24H
Homo sapiens, Enrichr library Sciplex Drug Perturbation Signatures 2025

Set type: genes differentially expressed after treatment with a drug or compound
Resource: https://jaspar.elixir.no/

Up-regulated or higher (498):
SLCO2B1, XIAP, PEAK1, MTMR2, MPHOSPH9, NPC1, LBR, MLLT10, SRRM1, MYO9B, HBG1, PPP1R12B, MCM4, MECP2, FLOT1, SPG7, SPCS3, SUPT16H, RPS12, LIMK1, SGMS1, PPP2CB, LPGAT1, COX6C, HSP90AA1,
PPP1R12A, ST8SIA6, BMAL2, COX5B, GRB10, TOP2A, ERCC1, ARL6IP6, ST3GAL2, HM13, PLEC, NSD2, PPIE, ATP5PO, CNTRL, RPL11, BTN3A3, PIK3CB, ATP6V0B, GALNT1, LYRM4, KRT19, RPL15, TXNIP, UHMK1,
NRDC, NECTIN2, NCOR1, CHD9, INTS7, NUCB2, TMEM248, HADHA, CMAS, CLSTN1, ASCC3, CDK7, VCL, ACD, PHYKPL, NUP43, ELP3, SPAST, PTP4A2, MAGOHB, CST3, UIMC1, MARCHF3, PLCL1, APPBP2,
LRIF1, CCNL1, MACO1, MLEC, FAU, PTH2R, GSK3B, COG7, CALR, PCNX4, BAZ2B, PDPR, SLC25A36, HNRNPM, KIF18A, TTI1, PHF19, GDE1, BRD2, ATP2A3, AGAP1, CNST, BAHD1, XPO1, GATA2,
SEPTIN7, ATP5F1E, PDSS1, NOL4L, CDH12, FAM78A, SPOP, CAPNS1, SETD2, LYRM7, TTBK2, LCORL, ANKRD12, FARS2, LYZ, TMEM245, SLC2A3, RBM3, KLHL18, ATP9B, TSEN2, MSH2, PPP2R5C, POTEF, GABRE,
HIBADH, VCP, OGA, PROS1, FOXRED2, DHCR24, TANGO2, ARHGAP6, KCTD20, TNFRSF1B, TUSC3, PDE3B, ADAM10, CDK12, ADISSP, RPS27A, HERC1, KIF24, TMCC1, TMEM181, NHSL3, CCDC137, RABEP2, SMG6, STRN,
GSE1, CEP152, ANK3, CRBN, HERC2, EP300, RPS18, HMBOX1, SMC3, NF2, LAPTM5, MAP3K2, DNAJC6, PRDM4, SBF2, SMARCC1, DNAAF9, ABHD5, SYNCRIP, RPLP1, TXN2, TBC1D23, RBBP5, MAVS, ABHD2,
RNF24, EXOC6, ASCC1, CCDC91, ACSL4, NDUFB9, ZMYND8, RTN3, AKAP10, CRPPA, ANP32B, H2AC6, CANX, SREK1, CLCN3, RPL13A, BRI3BP, KIAA0319L, NUP62, ACSM3, TGOLN2, RPLP0, CEBPZOS, PSMB1, PDIA3,
MAP2K5, EPM2AIP1, ANAPC5, ZFC3H1, MAPRE2, UBB, OSBPL8, TRMT1L, GNAQ, PPIG, TCF12, AOPEP, NIPBL, NFATC2, HUWE1, ACTR2, PABPC1, ABL1, EEF2K, NKTR, PRCC, DIAPH3, HNRNPF, ERO1B, ACSL3,
ZNF280D, ZBTB35, MCM8, MYH9, CDK6, MTOR, PRAME, MDK, SP3, BLVRB, CPEB4, MAP3K4, FTL, SENP6, RSRC2, STAG2, R3HDM2, SQLE, ZCCHC17, NUP153, TNFAIP8, BCAS3, BTBD9, LNPEP, CCDC47,
TXNDC12, NEDD4, RTCB, MAPK8, PPIL2, ANO10, ZKSCAN1, ARHGAP21, MARCHF7, PUM2, CD59, ZEB2, NPEPPS, RERE, SUMF1, RPS6KC1, RPS3, TUT4, YWHAE, RB1CC1, UBXN7, RPS23, THOC2, ROCK1, MTDH,
QSER1, SOX6, CCM2, CSDE1, SLC20A1, CD58, ANGPT1, MKRN1, MECR, DSCAM, DENND4A, RNF115, MUSK, FLNA, ZDHHC20, STRN3, MIPOL1, KAZN, PLCB1, KCMF1, LNPK, ASPM, KYNU, ADGRV1, PMEPA1,
PPP6R2, CMC4, PDSS2, TMT1A, RABL6, CD81, HERC4, HECTD4, MINDY2, MEIS1, ST7L, CCNC, TPM4, NR3C1, SMIM44, BCL2L13, THOC1, SREBF2, PRR11, NR2C2, SLC25A23, ZFPM1, HIC2, MAN1A1, SRRM2,
FYB1, CHCHD10, HCFC1, TNRC6B, SNAP29, ATP6V0A1, CNOT10, ANO6, CYB5B, RPL8, KMT2C, PRKRIP1, ATXN2, TP53BP2, CDC16, NCAPG2, TMOD1, ATP6V1A, RNF145, LCLAT1, YOD1, VPS26A, KNTC1, CLIC1, ATOSA,
RALB, EXOSC10, SF3B1, ERMAP, ZDHHC14, FARSA, KPNB1, KIF5B, PUM1, NPIPB4, VPS72, FGD6, LRPPRC, GRB2, SET, GNG5, SF3B3, THRAP3, PRR14L, IREB2, TMCO1, NF1, MAP3K20, GUSB, PPP3CB,
KRT18, FOXJ3, SPTLC1, TAC4, CCDC22, RPL6, GPATCH8, CD151, CKAP5, COA7, ARF1, SUGP2, RBMX, CENPP, SMG1, ZNF106, SLC25A13, FAM120B, RPL37, SPNS1, ATP2B4, MICU1, GOLGA1, STXBP5, CENPF,
TMEM164, RNF111, PTPN4, MINDY3, JAK2, ZNF638, PFN1, SERBP1, EDC3, ORAI2, TNPO3, ITSN2, BSG, PRKAR2A, DDX6, SFTPA2, MAP3K5, LTBP1, MBTD1, SF1, RCOR1, SCD, ARHGAP5, SFPQ, EGFL7,
HSPA5, RAC2, RMND5A, SORCS1, XXYLT1, DNAJC11, SAP130, ZFPM2, UBE2L3, TENM1, P4HA1, RPS4X, TLN1, PRKAR2B, TUBB, BTAF1, CDK1, NR6A1, RPS14, NFIA, INO80, PPP1R9B, TRIP12, TANK, CALU,
CBR4, PDLIM5, SRPK2, GABPB2, HIPK2, PLD3, MAP3K11, UBE4A, TMEM41A, BMP2K, DYM, PARD3B, GDNF, RPS2, LONP2, ACADM, ANKRD28, GPC5, CMC2, LMBRD1, TAGLN2, PRKD2, GSPT1, PKP4, PLEKHA5,
ATP5MC3, ZNF367, GSTO1, RPS9, NUDT3, ZNF846, CUX1, SCAF11, IQGAP2, BUB1B, CD46, EIF3A, ATAD2, MRPS18C, RBBP4, ARL6IP1, SNX6, AFF4, MTHFR, CRK, CPEB3, VHL, CCND3

Down-regulated or lower (498):
NT5C2, FBXL20, MDM2, TBCE, RAD51B, EXOC4, SEMA3A, UGGT1, LMTK2, MGAT5, AHCTF1, PHTF2, CLSPN, ZC3HAV1, MRPS27, PACS1, CDK19, RACGAP1, PCED1B, PRKDC, CLIP1, PRR16, RHOH, COMT, LYN,
PDE4DIP, FANCD2, B4GALT1, EGLN1, KYAT1, KDM2A, CHD3, QKI, BRAF, COG5, PCDH9, SKP1, HNRNPD, GFPT1, GAB2, ICA1, CLTC, CTBP2, GNPAT, POLE2, LARS2, CDC42SE2, SLC35D4, MKI67, MIB1,
TMSB10, CLIC4, CHKA, RNF168, AP3D1, BMPR2, MED12, IARS1, HNRNPU, URI1, APTX, RDH13, LRP10, MTPN, YEATS2, DLG1, ZFR, CDKAL1, SEC13, MOB3A, ADAM17, NFYC, ORC4, WDR59, YLPM1,
RAB1A, UGGT2, RCL1, EIF4B, TAF12, DYNC1H1, RPS6KA5, PRELID2, KLHDC10, TASP1, SLC25A17, HDGFL3, ELOVL5, GPHN, SHLD2, HNRNPR, GTF2F2, FNDC3B, TYK2, GBE1, KCNK5, INTS9, ARID3B, RCSD1, RTN4,
CDC27, GMCL1, NAP1L4, CARD11, HS3ST3A1, SUPT3H, MYO1D, PGK1, PPIP5K2, UBR4, NDC1, SERINC5, PRKCB, RPL30, IQCB1, MCCC1, USP32, ASH1L, CTNNA1, ATG7, TMED5, CERS6, LEPROT, ZNF124, EFTUD2,
RPAP2, DNA2, DCAF6, RAI14, ZFAND3, PHF14, BIRC6, MBOAT7, EIF4G3, NDUFS1, TET1, MYO18B, WAC, PCMTD1, VMP1, KIFC3, NMU, NUP98, SMC1A, TMEM39A, GCN1, UBR5, CEPT1, NAV1, RBM6,
SMYD3, PHIP, CEP290, SLC20A2, PRNP, SAMSN1, TMEM38B, PUS7, POLR2A, CYB5R4, ATP1B3, FZR1, LMBR1, ANTXR2, TBC1D5, RPS27, LATS1, LARP1, NCOA3, GPHRA, STEAP1B, PUM3, WSB1, SATB2, UBE3C,
SSH2, TCF7L2, GAPDH, TRIM37, TANC2, SIK3, NAMPT, TRAP1, CREBBP, FAM20B, PSMD12, RPS29, OTUD7B, KNL1, ANK1, PEX6, PRKCA, PISD, MSL2, MARK4, MYO3B, CMSS1, MTHFD1L, SUPT6H, NPAT,
CARS1, ANKMY2, SRFBP1, DEPDC5, ZFYVE9, UBE2R2, COLGALT2, KIAA0586, HPCAL1, CAPN2, SNX5, CLASP2, DESI2, KANSL1, HSPG2, KDM5B, XPO7, PARD6B, NOP56, GABPB1, DHDDS, KIF14, TNRC6A, BCR, PSPC1,
CSNK2A2, GFOD2, MDN1, ACTR3, LRP8, TMEM87A, CNKSR3, RSL1D1, APOC1, FAF1, RAPGEF2, DCUN1D2, TSC22D2, TAF1D, KMT2A, YES1, ACBD3, PSME4, PHF21A, ACBD6, KAT6A, DDX42, PRKCSH, BBX, FBXL13,
TNPO1, ACTN4, NGLY1, IKZF1, GARRE1, UBE2G2, NLK, SENP7, RAB7A, IPO7, AKAP8L, NIBAN1, ACLY, CPED1, CCDC57, ECI1, MAPRE1, MED27, TENT2, ATAD3A, SLC19A1, SLC6A6, ANKIB1, XPO4, RAB11FIP1,
SAMD4A, FBXL5, NFATC3, PICALM, DCTN4, PRRC2C, SOCS2, ADAMTS14, GNGT1, GATAD2B, ZNF804A, PDS5A, RABGAP1L, NCEH1, BID, FBXL2, VPS13B, NBAS, PSMD14, UVRAG, GDI2, ANKRD11, RELN, MARK3, KIF13A,
CNTNAP2, NLN, RORA, UBA52, RBM19, TTC33, FAM135A, CYRIB, CLEC16A, MSI2, MBNL1, OTUD4, VAPA, RCC1, IGF2BP3, ZNF804B, DYNC1I2, SLC25A37, ATXN10, RSBN1L, PTPN7, ARL15, PDXDC1, PDCD11, CDCA2,
SPTBN1, CFAP161, FUS, AHNAK, QPCTL, RYR1, RANBP9, INTS6, MIA3, POM121, UBE2B, FBXW7, USP48, DCHS2, NUMB, CEP85, ZBTB11, HDLBP, ESRRB, HACD3, EIF2S2, NSD1, TNIK, OXNAD1, RSF1,
SMURF1, DDX39B, TNKS2, CDK5RAP2, SCN9A, EML4, HAT1, INPP4A, ARPC2, CBL, LUC7L, FDFT1, ZNF609, MAP4, VPS13D, PTBP2, CNOT1, DFFA, UFD1, CADM2, MOB3B, USP14, PSMC4, RUNX1, CIAO2A,
PARVB, CEMIP2, TASOR2, MCM7, UTP4, SLMAP, GNPDA1, ENO1, PSMA3, SPTAN1, NCKAP1, ZNF721, GPBP1L1, SFMBT2, RPS16, CPSF1, UBP1, PLIN4, NVL, RIPK1, CABIN1, CHCHD3, ARHGAP11B, LRBA, RC3H1,
SYMPK, CRKL, PFKP, MYB, PHF12, HOOK3, EIF2AK3, KDM1A, SPRED2, IGF2BP2, CSPP1, NAA25, ROCK2, EYA3, LRRFIP2, TM9SF2, LMNA, FBXO42, DPM1, VKORC1L1, FTO, ATF7IP2, MTMR12, SUSD1, RFX7,
UCK2, ILRUN, SCARB1, MAP1B, MACF1, CAPZB, PKM, ARID2, CCNY, PNPT1, PPM1G, CRLF3, EMP3, OGDH, CD2AP, ZSCAN5A, PPP2R2D, KHSRP, PRKAR1B, ARHGAP17, SMCHD1, B3GALNT2, ZNF326, SH2B3, AAGAB,
CHD7, DNM2, RPS15, CCDC93, SMAD6, KCNQ5, JMJD1C, DENND5A, TBCA, OSBPL3, AIG1, PRMT3, RREB1, BACH2, ACSS2, ANKRD17, IL23R, HEATR1, FNDC3A, DHX30, UBR1, KHDRBS1, YY1, ZBTB20, LIMD1,
PI4KB, CD44, MRTO4, CDK4, TRIM27, RAP1B, SIPA1L1, TBC1D22A, NOL10, FOXP1, SLC9A1, PIGU, CHST11, RHOA, GOLM2, BZW2, GCLM, MAPK1, AGTPBP1, ALDH1A2, SAE1, MRPL13, FDPS
